HTR2A
Homo sapiens, Harmonizome dataset LINCS L1000 CMAP CRISPR Knockout Consensus Signatures

5-hydroxytryptamine (serotonin) receptor 2A, G protein-coupled. This gene encodes one of the receptors for serotonin, a neurotransmitter with many roles. Mutations in this gene are associated with susceptibility to schizophrenia and obsessive-compulsive disorder, and are also associated with response to the antidepressant citalopram in patients with major depressive disorder (MDD). MDD patients who also have a mutation in intron 2 of this gene show a significantly reduced response to citalopram as this antidepressant downregulates expression of this gene. Multiple transcript variants encoding different isoforms have been found for this gene. [provided by RefSeq, Sep 2009] (NCBI Entrez Gene Database, 3356)

Link: https://ncbi.nlm.nih.gov/gene/3356
Set type: gene perturbation
Association: gene-gene associations by differential expression of gene A following perturbation of gene B
Measurement: gene expression by L1000 assay

Increased expression (248):
CHAC1, FBXO11, ANXA1, AMIGO2, HS2ST1, CALB1, MT1H, CA12, PITX3, MBOAT7, HSPB1, MT1G, IFI27, MT1HL1, MT1X, NPTX2, LXN, MT1F, PRAME, RRS1, MAGEA3, SLC2A5, LSM5, XIC, CXCL5,
AOC1, PELI1, HTRA1, RBM34, PPBP, MT2A, PSAT1, MT1E, ERAP2, TP53I3, LY96, WT1, GJA1, RPS27L, SRGN, SLC30A1, GULP1, H2AC6, DKK1, BTF3P11, CDH2, H2BC5, SLC38A2, IFI16, GBP2,
GUCY2C, RGS4, HSPA2, CADM1, RNASET2, PF4, GYPC, STAT1, HOXB7, NEDD9, E2F2, SGK1, ATP2B1, MSLN, CLEC2B, INHBE, EMX2, NPAS2, TRIM22, TM6SF1, MPO, SNAI2, RTCA, PRKD1, S100P,
DEFA5, HBD, AREG, GARS1, CEMIP, PLAU, MRPL18, SLC16A4, PABPC4, LMO2, CAMK2N1, RIPK2, CITED2, NDUFB5, STC2, HAL, IL33R, EIF5, KCNJ16, JAG1, BCAT1, DCBLD2, WARS1, IL1R1, UPP1,
TNNT1, FABP6, CAV2, ALOX5, HERPUD1, PTHLH, NRCAM, PAPPA, GAP43, CAST, COL5A2, ITGA3, SHCBP1, UQCRB, CHST11, TESC, ASS1, NTS, OLFML3, FKBP11, CXCL1, REG1A, CCK, ITGA5, TNFSF10,
COMT, DHRS2, UBE2L6, SRPX2, RGS20, SHOC2, CSRP3, TRAM1, IL1B, TRIB2, PPP1R15A, VEGFA, MAP1LC3B, AKR1B1, IER5, FNDC3B, CALCRL, PTP4A1, RPS26, HSPA8, EIF5A, POPDC3, DUOX2, GABRA5, SCN3A,
GALC, CNR1, UBE2E1, SOX17, DNAJB9, SEC11A, ASNS, TREM1, SLC35G2, KLHL4, MAP3K7CL, PTGER2, PPP1R16B, RSL24D1, MME, CLEC11A, SALL1, GINS4, DIRAS3, GSTM3, WASHC4, HS3ST3A1, C1orf54, H1-2, CDH13,
SPRR3, IL15, NSA2, SH3GLB1, CDKN1A, ENPEP, BTG1, CNOT4, MICB, CXCL3, TFPI2, ELMO1, LINC00623, P3H2, TCN1, PLK2, KLK10, HGF, EXT2, PLP1, ALCAM, IGFBP4, PTK2B, FDX1, ELF1,
TPBG, MID1IP1, GALNT2, DDIT4, RALYL, TCEAL2, HSPA6, STATH, SIRPA, CLDN10, TFRC, FDXR, TM4SF20, EVI2A, CTH, PLIN2, NT5E, IGF1R, PNMA8A, TNFSF4, SERPINE1, USP3, SQOR, TMEM156, DDIT3,
TAC1, IFIT3, DSG3, CRK, IFT20, SLC17A3, AK4, ABHD4, BAMBI, ADGRE1, ERBIN, IL33, GREB1, CTBS, MAST4, RPL36, RAPGEF2, EDN3, ZNF91, CEBPG, BCL2L13, IL6ST, RIPOR2

Decreased expression (250):
LTF, RPS4Y1, ADO, FIS1, ELN, MAP7, GUCY1A1, SERPINF1, CCL19, SIRT3, PER3, HLA-DQA1, EXPH5, PBX3, AZGP1, SDC2, NFATC3, CLU, COLEC12, SLC5A6, RCAN2, HMGCS1, GPC3, CLDN4, TIMP3,
TBC1D9, DEGS1, CHI3L1, REEP1, PIP, CDS1, LYZ, TMSB15A, CXCL14, STK26, ANOS1, PDGFRL, CNPY3, TOX3, AGT, CD8A, GAL, MMP9, S100A9, IMPA2, PDLIM3, PPL, PILRB, FASN, DCLK1,
ESRP2, PRKCZ, SLIT2, PCOLCE, SEPTIN10, ERBB3, SKIC2, ATP8A1, DPT, LAMP2, PROM1, EPAS1, SPINK5, APMAP, TWIST1, COL16A1, NSD2, S100A8, MCM7, DSP, FGFR3, STK39, RETREG1, MCM6, SOX9,
AHR, LGALS1, IL2RB, CNTNAP2, MCM2, GPX3, LIMA1, SFN, SERPINB6, ADD1, PEG10, ENPP2, NXN, HMG20B, BHLHE41, HP, A2M, CD52, PTGIS, ADH1C, EPB41L4B, SLC29A1, KAZN, RPL10, IL17RB,
KRT16, TRRAP, PLBD1, PMP22, CGA, CYP27A1, KIF1B, KLHDC3, SETBP1, GLUL, PCK1, KIF20A, GNMT, SIDT2, SERPINI1, ABCA2, NUSAP1, PGC, APOA2, SELENOP, FUCA1, MXRA7, MCM5, PLCB3, IL1RN,
NDRG1, FBP1, ADAMTS1, LPCAT1, CHKA, AKR7A2, ISLR, S100A14, AHSG, STAP2, TMC5, PRSS8, GSTA4, FHL1, C4BPA, APLP2, JUND, NPEPL1, UAP1, UBL3, SOWAHC, CDKN2C, MRPS14, GCHFR, CROCCP2,
ZMIZ1, KLK12, CYP2B6, FBLN1, TCFL5, NEAT1, VAMP3, CLDN3, PAXIP1, PRPS1, NAP1L4, TBCD, SERTAD2, LIMCH1, PON3, SLC16A6, PMM2, HOOK2, LCP1, HOMER2, CRABP2, CD177, CFB, COBLL1, GUCY1B1,
GCLC, PTK7, SKP2, LIN7C, ABCA5, MANSC1, NADK, CACNA2D2, CD93, PYGL, PPP1CB, RET, HNRNPA3, KANK2, TRMT5, PTPRCAP, FUS, MREG, KLHL23, C4BPB, KRT5, LRBA, MFAP4, ATP2A3, LGALS13,
SYPL1, PRUNE1, IFI30, XPO7, CD1C, ABHD2, GRSF1, ENO2, DDX39A, CUL7, ITPR3, AQP1, TFF3, TYROBP, KCND3, CD74, POR, SYNGR3, IQGAP2, MEST, CES1, ABHD17A, HLA-DPA1, CHKB, FAAH,
TPSAB1, NR0B2, CBX1, LGALS2, PRF1, SYBU, NCAPD3, CST7, BAHCC1, SLC19A1, SSBP2, TRPV6, DEAF1, HSD11B1, GGA1, BMP4, CCL5, MBL2, PCLAF, GP1BB, CTSK, MGP, H2AZ2, LDOC1, ACKR3
